Organism: Homo sapiens
Source: BioGRID ORCS
Library: Human CRISPR Library v.1.1 (CRISPRn, knockout, Cas9)
Format: Pool, negative selection
Genes scored: 17995
Analysis: BAGEL
Hit criterion: Score.1 (Bayes Factor) > 0.0
Study: Behan FM (2019), PMID 30971826

Hits (1277):
MAK16 MAD2L1 KIF23 KIF11 HSPA8 HMGCS1 H2BC9 FAM86B1 EIF4E EIF3F EIF1 DHFR CSE1L COPB1 CDC7 CDC27 CCT8 BIRC5 BCL2L2-PABPN1 ATP6V0C ARF4 YRDC WDR43 UBL5 TOP2A
TICRR THOC2 SRP54 SOD1 SNRPG SNRPF SNRPE SNRPD3 SNRPD1 SNRPA1 SMU1 SMC4 SF3B5 SF3B6 SF3A3 SBDS RPS7 RPS4X RPS29 RPS28 RPS23 RPS19 RPS15A RPL8 RPL6
RPL5 RPL34 RPL32 RPL31 RPL30 RPL26 RPL18A RPL17 RPL15 RPL11 RPA3 RPA1 RGPD6 RAN PSMA3 PRPF38A PRPF19 PRELID1 PPIAL4G POLR2L PHF5A PCNA NPIPA5 DHDDS CDK1
LTO1 NAMPT RPL37A COPB2 EIF3B RBM14 SRP19 RPS20 LSM5 RPS8 XAB2 RPL12 ACTR10 RPL23 SNU13 POLR2B RPS11 UMPS RPS15 RPL3 RPF2 NARS1 RPS3 IARS1 SSU72
H2BC3 PSMB3 POLR2A ECD LRR1 GTF2A2 CARS1 ATP6V1B2 CPSF3 CCNK NAA50 CCT3 CCT4 SPCS3 EIF5A SPC25 PHB1 ABCE1 MAGOH SEM1 GTPBP4 RPS16 PPP1R10 PSMA1 POLD1
USP17L5 SNRNP200 SRBD1 RPL27A GTF2B EIF4A3 POLR3B FAU GMPS DTYMK NEDD1 NOP58 YJU2 PRPF31 RBM17 TRNT1 UBE2I NUP160 BANF1 CHAF1A VCP ATP6V0D1 LSM3 DDX6 ATP6V1A
RAC1 RPL36 INTS11 PSMD6 ARMC7 UBA52 POLR2G DDX56 PRELID3B PHB2 SARS1 DARS1 SRSF3 GINS2 CDC5L ADSL UBE2M SPC24 RBX1 RCC1 EIF4A1 NSF CDK9 MCM7 ESPL1
SNRNP25 PSMD2 NCBP2 PRPF38B NUP85 WDR33 SAE1 CDC16 PDCD7 SF3B3 PUF60 RRM1 POLR3A PLK1 RPS21 TTC27 RRN3 TRAPPC1 RBMX MARS1 NCAPG PAK1IP1 TXNL4B EIF3A KIN
SEC13 RPS24 CTPS1 CFAP298 PFN1 UPF2 WEE1 RIOK1 LUC7L3 INTS9 MAT2A H2BC15 NUS1 RHEB RANGAP1 PSMA6 POLR2F TBC1D3F PGGT1B TSR2 LARS1 POLR2C RPS5 MICOS10 GUK1
GMPPB ALG1 VPS25 GPN2 TINF2 RACK1 BCAS2 GINS4 NCAPG2 FARSB RPS18 CHMP2A LSM7 CLP1 NUBP1 GNL3 PSMG4 SART3 NEDD8 CAD PDCD11 NIFK ARIH1 COPS5 GSPT1
TSR1 ORC6 TSG101 ITGB1 FERMT1 INTS6 PSMA7 PRIM1 LONP1 CTDP1 CRKL PSMC6 DDOST SEH1L MPHOSPH10 PLK4 NUTF2 OPA1 DHX15 RACGAP1 RRM2 MYB HNRNPK CENPM CCT6A
SRSF2 RRAGC CSNK1A1 EFL1 MED6 SS18L2 METAP1 MCM5 THOC7 PSMA2 EEF2 RPL10A YKT6 DYNLRB1 UTP15 UTP4 NRF1 TUBG1 POLR2E AK6 DUT NOL6 EIF2B3 VPS4B RAB10
ARL2 TUBGCP4 UBTF LSM2 PPIL4 POLR1F COPG1 GINS1 BRF1 EXOSC4 SDHB RSL1D1 RPL35A PRAMEF5 RPSA MFAP1 GEMIN4 NCAPH2 MYC LSM4 UTP20 RPS13 CPSF2 TPT1 ZNHIT2
KLF5 ACTR2 ELOC AGR2 RPL7A TOP3A EIF2B2 EEF1A1 GTF3C1 EIF3G ATP6V1F H3C13 RPL13 CSTF3 NUP133 ATP6V1E1 MRPS10 EIF3J MED11 PSMA5 CENPC PMF1-BGLAP BRF2 CDC45 SNRPD2
IGBP1 ANAPC10 IER3IP1 RPP14 THOC5 BRIX1 SUPT5H PSMC1 CDC37 RPL38 RPL7 VARS1 CMPK1 NKAP TRMT112 RPL19 IGF1R FBXO5 NCBP1 SUPT16H PAFAH1B1 RPS27A CDC23 RAD51 DAD1
RABGGTB RUVBL2 INCENP SNRPB2 HNRNPL DIMT1 ERH POP5 SRSF7 RRP9 SRSF1 PSMG3 PSMD3 DCTN3 GYPE MCM6 COPA CHAF1B VIRMA PSMB6 PRMT1 NAT10 PCID2 NAPA ZWINT
BUB3 NOP16 CDC20 CCT2 WDHD1 CHEK1 WFDC13 SNAP23 PWP2 SUPT6H CDT1 PSMD12 NUCLEOLIN EFTUD2 MAPK1 CDC123 TXNL4A SMC5 RPS9 ARCN1 POLR3K SLU7 TANGO6 RCL1 DHODH
RPL13A CIAO3 CKAP5 DHX16 SNRNP35 AHCTF1 ALG2 PDPK1 EXOSC7 SCD RPLP1 NUDT21 BUD23 SF1 PSMD14 CEBPZ MVD UPF1 CHORDC1 THAP5 PSMB2 RPL36A MTHFD1 SYMPK H2BC4
DDX21 USP5 HAUS6 SSRP1 ENY2 PPP1CB COPS6 DDX10 RPL24 TARS1 WDR12 PMF1 DHX9 SNAPC1 SAP30BP EPRS1 DKC1 MCM3AP GARS1 CDCA3 SF3A2 UBA5 CENPA RTF2 PRC1
DDX18 NIP7 RPL14 WDR18 MASTL KARS1 IPO13 HCFC1 PSMB4 ABCF1 PPAN UQCRFS1 HEATR1 GOLGA6A H2BC13 EIF6 SKAP2 RSL24D1 MMS22L TP53RK H2BC5 LCE2A SACM1L MED23 RPLP0
TAF1B RBBP8 ZPR1 MTBP RPS12 NRDE2 CENPN NMD3 EXOSC2 SF3B2 MRTO4 POLR1B PLRG1 NUF2 SDAD1 CCNC RPP38 SDHC DYNC1H1 PABPN1 SMARCA5 RPAP1 KPNB1 POLD3 AFG3L2
SUPT4H1 ZCCHC9 PCBP1 RBM22 EIF2S3 729574 EIF2B4 XRN2 RBM25 CRNKL1 TAF12 MYBBP1A SEC61A1 DBR1 WDR77 WDR3 SLC20A1 ZNG1C PREB TTC1 SNRNP27 SUPV3L1 RRS1 CDK7 ISG20L2
RPL18 TNPO3 PSMA4 DDX54 RPL7L1 DDX47 MDN1 DDB1 WDR75 NUDC DDX20 FAM50A APC USP39 CCDC59 CIAO2B POLR3F TPRKB DPH3 ISCU FARSA AARS1 RFC5 RARS1 TAF1A
ELAC2 PPP1R12A POLD2 CAPZB TOP1 LCE1E HAUS4 CTCF RRP12 AKIRIN2 AP2M1 NGDN FURIN DDX49 DNAJA3 GTF3C5 GTF2H3 POLA2 CHCHD4 SEC61G AAMP EBNA1BP2 TAF1C MT1E KRTAP5-10
POLR3C TOMM22 EIF4G1 EIF5 TMED10 TRAPPC11 GRPEL1 NUP155 METTL14 DNM2 CCNA2 C19orf53 HARS1 CRCP ATXN10 RIOK2 EXOSC3 EIF3D NUP43 NSA2 TARDBP EIF2B5 NOP56 RPS14 SNRNP70
PPP1R11 PRAMEF6 H2AC14 YAE1 NOL10 RPL27 CCDC152 STN1 IMP4 DYNC1I2 ILK RPS6 RBBP5 HSP90B1 UTP6 OGT COPS2 ELP3 SDHD RPS10 DHX37 CIT SAMM50 SRP68 SENP6
KIF18A DMAP1 SNW1 CINP SNRPB CLNS1A ALDOA NIBAN2 SDE2 PIK3CA NPM1 POLR2D FNTA PES1 UXT SRRM1 MED31 CTNNB1 THOC1 SNAPC2 NUFIP2 SF3A1 TIMM9 GNL2 RPL23A
AMY1B UFD1 GTF3C3 URI1 CDC73 UTP11 TIMM10 IRS2 MED30 SMC2 TRAPPC3 GPKOW TRAPPC8 MED12 LAS1L RBBP6 TRIAP1 MTREX NUP93 ELL AKR1B15 SNAPC3 TUBA1C GABPA CCT7
TMA7 TIMM13 H2BC7 TUT1 YBX1 EXOSC9 ATP6V1D ZMAT5 FNTB POLE HAUS7 EIF2S1 ITGB5 PKMYT1 MTOR H2BC21 MIMS1 KRTAP5-11 NCAPH ALYREF SAMD4B EXOSC6 ADSS2 TIMM44 RFC2
PSMD11 ALG11 POLR1C HAUS3 POLR2H PRAMEF11 KRTAP5-6 H2BC11 FCF1 DHFR2 EIF2S2 SF3B4 RNMT HAUS2 ATP5F1A WARS1 UFC1 YIPF5 COP1 SMC3 SNAPC4 TAF7 CCNH PHGR1 LCE1F
SCFD1 LIMS1 AGAP7P PRPF4 RNPC3 CTNNBL1 ASH2L PSMC3 SPANXC NOTCH2NLA RNPS1 WDR36 IFNGR1 NUP88 RFC4 FOXA2 MEPCE XPO1 GSTA1 ANAPC2 DHPS H2BC18 PFDN2 PLA2G10 EIF5B
ERCC3 WDR70 RPL21 BPTF ERGIC2 LYRM7 NOP14 HSPE1 KAT8 SMC6 TOMM40 PGAM4 INTS8 RTEL1 NPLOC4 NOC2L BUD31 ELAVL1 POP1 DR1 HAUS1 TUBGCP2 YARS1 NRBP1 GSTA5
NDUFB9 NPAT POLE2 DCTN4 NOL7 PABPC1 UTP18 TRAPPC2 LIN52 MCTS1 IMPDH2 ATP6V1G1 DPAGT1 WDR74 CTR9 PAM16 FPGS MIS12 EIF3M EFR3A COPS4 RRP1 ORC1 NOC4L POLR3E
FBXW11 SMC1A NOB1 TFRC H2AC16 CDCA8 RUVBL1 GEMIN5 NOM1 CTDSPL2 RPA2 GTF2E1 SSX4 IMP3 CSNK2B BNIP1 CD46 PTP4A1 COPZ1 RPLP2 PRPF6 ATP2A2 TRMT5 ATP1A1 RABGGTA
DDX52 H3C14 LSM11 LIN9 ACTR3 AP2S1 NUFIP1 RRP15 ACTL6A SEC63 MCM2 RFC3 RAP1B FGG ARHGAP11A INTS4 DCLRE1B KANSL3 DENR NVL SPDL1 TRPM7 GGTLC2 CDC6 SPOUT1
CACTIN UBA2 RAE1 NLE1 WDR25 GPN1 MEAF6 ABT1 DUSP4 RPL29 PCM1 WDR5 POP4 PRPF8 ORC3 MCMDC2 LARP1B CPD LETM1 UFL1 GTF2A1 PSMB7 JMJD6 FLCN MAX
CIAPIN1 MCM4 HNRNPC CYB5R4 SCG3 RPS2 RINT1 DCTN2 HINFP RPL35 PISD TCEAL7 ANAPC1 LYRM4 CHERP KIF14 TRIM49D1 UBA1 H2AC17 TAF1 U2AF1 FDPS CDK11A PDRG1 RTCB
MMS19 RUMY4 TOMM20 OSGEP MED21 EIF3I CSNK2A1 UQCRB GTF2E2 TIPRL CWC22 STYX RFK TAF6 AQR DEFB129 RNF113A KRR1 EXOC5 SBNO1 HDAC3 TERF1 UROD ZC3H18 MFN2
GBF1 PSMD1 ADH5 DCTN5 GGPS1 ZNHIT6 COPE RPL4 RHOQ RMP24 XRCC5 CEP55 DNAJC17 RPP21 U2AF2 PPAT LIMS3 MUC20 PRMT5 CENPE SLC39A7 FAR2 PMPCA COX17 KRTAP9-4
KRTAP5-1 WBP11 NCAPD2 FKTN ELP4 POLR2I ATP6AP1 PRAMEF7 ATF4 EIF3CL LRRC72 RPF1 KDM2A CDC40 ALG14 TBCB SMARCE1 ZCRB1 HAUS8 HIGD1A NCAPD3 U2SURP DHX8 PSMB5 ZBTB35
HMGN5 ZNG1A SMG6 PPIL2 PNO1 MED28 CCT5 NT5C3A RRP7A AURKB HJURP AATF GSK3B PCYT1A GTF2F2 ELOB UTP23 GTF3C4 H2AC15 CCNE2 TPTE2 KRTAP4-11 NOP53 LCE2C XCL1
TAF1D POLR1E KMT5B LTV1 BRAF PSMC4 SRCAP STX18 PTTG1 TRIM48 EIF3E ATP6V1C1 NOP10 CMC1 AGR3 GTF2H2C BMS1 RPE RAD21 ESS2 PSMG2 MCM3 LSM12 HNF1A UQCRQ
ATP5PF INTS5 GEMIN8 NDC80 DNAI4 SLC35A3 RNGTT VRK1 STX4 NDC1 PPP1R7 PYROXD1 PPP6R3 E4F1 PWP1 MED17 NBAS EEF1G YWHAZ LCE2B METTL3 TAF13 VTA1 TXN KRTAP21-1
MED7 DBF4 POLR1A PHAX PEX39 SMNDC1 H2BC8 ANKLE2 ITPK1 TRAPPC5 CPSF1 PNPT1 PRPF40A H2BC6 SLC4A7 KANSL2 ECT2 PPP4R2 POLRMT DDX51 GINS3 LCMT1 MSL1 PRPF18 GEMIN6
CEND1 ANAPC4 ACVR2A ZNF20 CHMP6 SLC7A1 CCDC66 TOMM7 DHX36 ATP5F1D POLR3H KTI12 NUP214 H3-4 INTS3 MYSM1 TRRAP TTC7A TMEM168 TUBGCP6 MED20 CYCS TFIP11 KNL1 DDX59
SASS6 POLR1H CEP192 ST13 CPSF6 TSEN2 SKA1 H2AC20 MCRS1 TTF2 COG3 POP7 PSMB1 TYW5 CCNT2 LCE5A RMI1 EIF1AD PRAMEF22 NOL8 DNAJC11 RPP30 POTEI UTP25 SMG1
SRPRA VCX2 AFG2B ZNF780A RPTOR STT3A FDX2 TMEM225 HSF2BP TTC4 HAUS5 RPN1 HYPK S100G UBE2D2 RPL28 AP1S2 POTEJ NHP2 NAA38 SPDYE1 MRPL57 TMA16 THG1L PAXBP1
ATP5PD LCE2D VPS29 ORC5 ATR DSG2 SCYL3 SOX9 SLC7A5 SEC22A SRFBP1 QARS1 NIT2 EXOSC1 EIF5AL1 GAR1 SRRT FSAF1 PFDN6 ZNF207 SMARCB1 SLC25A3 MRPL43 ZNF407 MRPL34
KRTAP9-6 SUDS3 BUD13 ANKRD36 CFAP20 TEX10 MRPL28 EXOSC5 UBB MZT1 ATP5PB RAMAC GTF3C2 MCM10 MTMR6 TUBGCP3 MED19 ILF2 ATL2 TOPBP1 NDUFAB1 SPCS2 CKS2 SCGB1C1 MRPL41
IMMT TTI1 CD151 PCDH11X XRCC6 SRC ZNF574 ACTG1 ZCWPW2 OTOP1 ACLY FCGR1BP NAE1 UBXN2B GOSR2 NDUFA8 RFT1 ANAPC11 RWDD4 NUDT4 TTK GTF2F1 RPP40 KRTAP10-6 CHURC1
RBM8A SLC33A1 ATP6AP2 ANKRD22 ZNF706 TRAIP LYRM2 GET1 ARHGEF5 SP1 ZDHHC20 SIN3A UGT1A6 HIRA CENPQ BAP1 C5orf58 YEATS4 VPS72 HSFY1 SFPQ NAA10 VMA21 AZI2 HSPA9
VHL CNOT1

Screen: Cell-essential genes in COLO 205
Genes with a Scaled Bayesian Factor (BF) greater than 0 were identified as fitness genes (hits) for this cell line in this CRISPR screen. The modified BAGEL analysis computed gene-level BFs by the sgRNAs by averaging them instead of summing them. A 5% FDR threshold was used.
Cells: COLO 205 (Colonic Adenocarcinoma Cell Line)
Setup: Timecourse, 14 Days
Phenotype: cell proliferation
